Set: Neratinib_CHP-212
Species: Homo sapiens
Database: Harmonizome dataset Tahoe Therapeutics Tahoe 100M Perturbation Atlas
Description: Neratinib perturbation in CHP-212 cell line (Tahoe Therapeutics)
Set type: drug perturbation
Association: gene-drug perturbation associations by differential expression of gene following drug perturbation
Measurement: gene expression by RNA-seq

Increased expression (100):
- DDX1 (DEAD-box helicase 1)
- LSAMP (limbic system associated membrane protein)
- LGR5 (leucine rich repeat containing G protein-coupled receptor 5)
- SYT1 (synaptotagmin 1)
- MSI2 (musashi RNA binding protein 2)
- HSP90AB1 (heat shock protein 90 alpha family class B member 1)
- PCBP2 (poly(rC) binding protein 2)
- ANGPT1 (angiopoietin 1)
- SOS1 (SOS Ras/Rac guanine nucleotide exchange factor 1)
- TCF7L2 (transcription factor 7 like 2)
- NCAM2 (neural cell adhesion molecule 2)
- PTPRK (protein tyrosine phosphatase receptor type K)
- TPST1 (tyrosylprotein sulfotransferase 1)
- MEIS2 (Meis homeobox 2)
- NUFIP2 (nuclear FMR1 interacting protein 2)
- NPM1 (nucleophosmin 1)
- PLPP1 (phospholipid phosphatase 1)
- PDE4D (phosphodiesterase 4D)
- BPTF (bromodomain PHD finger transcription factor)
- MAPK10 (mitogen-activated protein kinase 10)
- B2M (beta-2-microglobulin)
- COL3A1 (collagen type III alpha 1 chain)
- TULP4 (TUB like protein 4)
- CACNA2D1 (calcium voltage-gated channel auxiliary subunit alpha2delta 1)
- RBMS3 (RNA binding motif single stranded interacting protein 3)
- CRH (corticotropin releasing hormone)
- SETD5 (SET domain containing 5)
- SMYD3 (SET and MYND domain containing 3)
- SLITRK6 (SLIT and NTRK like family member 6)
- PLCB1 (phospholipase C beta 1)
- PLEKHA5 (pleckstrin homology domain containing A5)
- ROBO1 (roundabout guidance receptor 1)
- HSPD1 (heat shock protein family D (Hsp60) member 1)
- PTPRD (protein tyrosine phosphatase receptor type D)
- LPIN1 (lipin 1)
- JMJD1C (jumonji domain containing 1C)
- MBD5 (methyl-CpG binding domain protein 5)
- KCNQ5 (potassium voltage-gated channel subfamily Q member 5)
- TENT5A (terminal nucleotidyltransferase 5A)
- HNRNPA2B1 (heterogeneous nuclear ribonucleoprotein A2/B1)
- ENPP2 (ectonucleotide pyrophosphatase/phosphodiesterase 2)
- SH3BP5 (SH3 domain binding protein 5)
- WDR43 (WD repeat domain 43)
- CHD9 (chromodomain helicase DNA binding protein 9)
- NALF1 (NALCN channel auxiliary factor 1)
- ZCCHC7 (zinc finger CCHC-type containing 7)
- ZNF804A (zinc finger protein 804A)
- MRTFA (myocardin related transcription factor A)
- HNRNPC (heterogeneous nuclear ribonucleoprotein C)
- PABPC1 (poly(A) binding protein cytoplasmic 1)
- CADM2 (cell adhesion molecule 2)
- ANTXR1 (ANTXR cell adhesion molecule 1)
- PRKCA (protein kinase C alpha)
- MAP1B (microtubule associated protein 1B)
- BNIP3 (BCL2 interacting protein 3)
- GPC5 (glypican 5)
- COL4A5 (collagen type IV alpha 5 chain)
- ZFC3H1 (zinc finger C3H1-type containing)
- ARHGAP9 (Rho GTPase activating protein 9)
- GRK5 (G protein-coupled receptor kinase 5)
- LRBA (LPS responsive beige-like anchor protein)
- RHOBTB3 (Rho related BTB domain containing 3)
- PRRC2C (proline rich coiled-coil 2C)
- AKT3 (AKT serine/threonine kinase 3)
- IMMP2L (inner mitochondrial membrane peptidase subunit 2)
- RCOR3 (REST corepressor 3)
- PCMTD1 (protein-L-isoaspartate (D-aspartate) O-methyltransferase domain containing 1)
- TLK2 (tousled like kinase 2)
- HSP90AA1 (heat shock protein 90 alpha family class A member 1)
- MAP3K1 (mitogen-activated protein kinase kinase kinase 1)
- BAZ2B (bromodomain adjacent to zinc finger domain 2B)
- UBE2K (ubiquitin conjugating enzyme E2 K)
- ITPRID2 (ITPR interacting domain containing 2)
- WAC (WW domain containing adaptor with coiled-coil)
- RERE (arginine-glutamic acid dipeptide repeats)
- KIDINS220 (kinase D interacting substrate 220)
- RAB3GAP2 (RAB3 GTPase activating non-catalytic protein subunit 2)
- ANKS1B (ankyrin repeat and sterile alpha motif domain containing 1B)
- EXT1 (exostosin glycosyltransferase 1)
- KAT6A (lysine acetyltransferase 6A)
- DLC1 (DLC1 Rho GTPase activating protein)
- CLTC (clathrin heavy chain)
- CEP350 (centrosomal protein 350)
- FBXW11 (F-box and WD repeat domain containing 11)
- ANKRD17 (ankyrin repeat domain 17)
- ATRNL1 (attractin like 1)
- BRWD1 (bromodomain and WD repeat domain containing 1)
- SLC4A7 (solute carrier family 4 member 7)
- CPED1 (cadherin like and PC-esterase domain containing 1)
- MED13L (mediator complex subunit 13L)
- PPFIBP1 (PPFIB scaffold protein 1)
- LIMCH1 (LIM and calponin homology domains 1)
- RBM26 (RNA binding motif protein 26)
- PSME4 (proteasome activator subunit 4)
- DPH6 (diphthamine biosynthesis 6)
- MON2 (MON2 regulator of endosome-to-Golgi trafficking)
- RBPJ (recombination signal binding protein for immunoglobulin kappa J region)
- NKTR (natural killer cell triggering receptor)
- HIF1A (hypoxia inducible factor 1 subunit alpha)
- COPA (coat protein complex I subunit alpha)

Decreased expression (100):
- IGF2 (insulin like growth factor 2)
- GAPDH (glyceraldehyde-3-phosphate dehydrogenase)
- VIM (vimentin)
- RPS6 (ribosomal protein S6)
- RPLP1 (ribosomal protein lateral stalk subunit P1)
- TMSB10 (thymosin beta 10)
- AKAP12 (A-kinase anchoring protein 12)
- RPS12 (ribosomal protein S12)
- CEMIP (cell migration inducing hyaluronidase 1)
- ACTG1 (actin gamma 1)
- RPL38 (ribosomal protein L38)
- RPL34 (ribosomal protein L34)
- NDRG1 (N-myc downstream regulated 1)
- RPL35A (ribosomal protein L35a)
- RPL23 (ribosomal protein L23)
- FAM13A (family with sequence similarity 13 member A)
- RPL27 (ribosomal protein L27)
- EGR1 (early growth response 1)
- RPS19 (ribosomal protein S19)
- TPT1 (tumor protein, translationally-controlled 1)
- HMGB2 (high mobility group box 2)
- GNAS (GNAS complex locus)
- HILPDA (hypoxia inducible lipid droplet associated)
- MINDY2 (MINDY lysine 48 deubiquitinase 2)
- RPL26 (ribosomal protein L26)
- TPI1 (triosephosphate isomerase 1)
- VCL (vinculin)
- NRG1 (neuregulin 1)
- FLT1 (fms related receptor tyrosine kinase 1)
- RHOB (ras homolog family member B)
- RPS24 (ribosomal protein S24)
- PCBP3 (poly(rC) binding protein 3)
- S100A6 (S100 calcium binding protein A6)
- MEF2A (myocyte enhancer factor 2A)
- SCD (stearoyl-CoA desaturase)
- SLC6A6 (solute carrier family 6 member 6)
- SLC25A37 (solute carrier family 25 member 37)
- EPAS1 (endothelial PAS domain protein 1)
- HSP90B1 (heat shock protein 90 beta family member 1)
- ZMIZ1 (zinc finger MIZ-type containing 1)
- MACF1 (microtubule actin crosslinking factor 1)
- SYNCRIP (synaptotagmin binding cytoplasmic RNA interacting protein)
- S100A9 (S100 calcium binding protein A9)
- RPL37 (ribosomal protein L37)
- HSPA5 (heat shock protein family A (Hsp70) member 5)
- TIMP3 (TIMP metallopeptidase inhibitor 3)
- RPS13 (ribosomal protein S13)
- GPRC5A (G protein-coupled receptor class C group 5 member A)
- RPL9 (ribosomal protein L9)
- CD55 (CD55 molecule (Cromer blood group))
- POLR2A (RNA polymerase II subunit A)
- KLF6 (KLF transcription factor 6)
- STC1 (stanniocalcin 1)
- STXBP5 (syntaxin binding protein 5)
- SOX9 (SRY-box transcription factor 9)
- UACA (uveal autoantigen with coiled-coil domains and ankyrin repeats)
- RPL35 (ribosomal protein L35)
- PITPNC1 (phosphatidylinositol transfer protein cytoplasmic 1)
- MCL1 (MCL1 apoptosis regulator, BCL2 family member)
- MDGA2 (MAM domain containing glycosylphosphatidylinositol anchor 2)
- ZNF292 (zinc finger protein 292)
- RPL31 (ribosomal protein L31)
- IQGAP1 (IQ motif containing GTPase activating protein 1)
- EZR (ezrin)
- ANKRD11 (ankyrin repeat domain 11)
- RNF213 (ring finger protein 213)
- IER3 (immediate early response 3)
- ELL2 (elongation factor for RNA polymerase II 2)
- UBE2H (ubiquitin conjugating enzyme E2 H)
- PFN1 (profilin 1)
- PTMA (prothymosin alpha)
- RPL19 (ribosomal protein L19)
- RPS17 (ribosomal protein S17)
- C1orf21 (chromosome 1 open reading frame 21)
- WSB1 (WD repeat and SOCS box containing 1)
- VEGFA (vascular endothelial growth factor A)
- RPS27 (ribosomal protein S27)
- CAMK2D (calcium/calmodulin dependent protein kinase II delta)
- RPL32 (ribosomal protein L32)
- NFAT5 (nuclear factor of activated T cells 5)
- FLNB (filamin B)
- AUH (AU RNA binding methylglutaconyl-CoA hydratase)
- BCAT1 (branched chain amino acid transaminase 1)
- ARID3A (AT-rich interaction domain 3A)
- YME1L1 (YME1 like 1 ATPase)
- MAN2A1 (mannosidase alpha class 2A member 1)
- TAF15 (TATA-box binding protein associated factor 15)
- SERPINE1 (serpin family E member 1)
- NAP1L1 (nucleosome assembly protein 1 like 1)
- SSH1 (slingshot protein phosphatase 1)
- RPL5 (ribosomal protein L5)
- KCNMA1 (potassium calcium-activated channel subfamily M alpha 1)
- RPL36 (ribosomal protein L36)
- PRPF40A (pre-mRNA processing factor 40A)
- ERO1A (endoplasmic reticulum oxidoreductase 1 alpha)
- LGALS1 (galectin 1)
- MAP3K13 (mitogen-activated protein kinase kinase kinase 13)
- TPR (translocated promoter region, nuclear basket protein)
- KLC1 (kinesin light chain 1)
- PLAT (plasminogen activator, tissue type)
